Organism: Homo sapiens
Source: Harmonizome dataset LINCS L1000 CMAP Signatures of Differentially Expressed Genes for Small Molecules
Set type: small molecule perturbation
Association: gene-small molecule associations by differential expression of gene following small molecule perturbation
Measurement: gene expression by L1000 assay

Increased expression (56):
- KCNMA1 (potassium calcium-activated channel subfamily M alpha 1)
- NDRG1 (N-myc downstream regulated 1)
- TSC22D1 (TSC22 domain family member 1)
- DDIT4 (DNA damage inducible transcript 4)
- SPATA20 (spermatogenesis associated 20)
- PAPSS1 (3'-phosphoadenosine 5'-phosphosulfate synthase 1)
- MVP (major vault protein)
- SCGB2A2 (secretoglobin family 2A member 2)
- KLF9 (KLF transcription factor 9)
- PTN (pleiotrophin)
- FEZ2 (fasciculation and elongation protein zeta 2)
- HADHA (hydroxyacyl-CoA dehydrogenase trifunctional multienzyme complex subunit alpha)
- DDX17 (DEAD-box helicase 17)
- PTCH1 (patched 1)
- FLOT1 (flotillin 1)
- CIAO3 (cytosolic iron-sulfur assembly component 3)
- SPDEF (SAM pointed domain containing ETS transcription factor)
- GALNT12 (polypeptide N-acetylgalactosaminyltransferase 12)
- TGFB1I1 (transforming growth factor beta 1 induced transcript 1)
- IGF2BP2 (insulin like growth factor 2 mRNA binding protein 2)
- EIF4B (eukaryotic translation initiation factor 4B)
- GRIA2 (glutamate ionotropic receptor AMPA type subunit 2)
- AGR2 (anterior gradient 2, protein disulphide isomerase family member)
- WFDC2 (WAP four-disulfide core domain 2)
- LPAR1 (lysophosphatidic acid receptor 1)
- GLUL (glutamate-ammonia ligase)
- GBE1 (1,4-alpha-glucan branching enzyme 1)
- VTCN1 (V-set domain containing T cell activation inhibitor 1)
- RGS2 (regulator of G protein signaling 2)
- ALDH3A1 (aldehyde dehydrogenase 3 family member A1)
- APOD (apolipoprotein D)
- SF1 (splicing factor 1)
- C1S (complement C1s)
- CD9 (CD9 molecule)
- SELENOP (selenoprotein P)
- CNN3 (calponin 3)
- RARRES1 (retinoic acid receptor responder 1)
- SCGB2A1 (secretoglobin family 2A member 1)
- KRT15 (keratin 15)
- PNKP (polynucleotide kinase 3'-phosphatase)
- PHGDH (phosphoglycerate dehydrogenase)
- TARBP1 (tRNA guanosine 2 -O-methyltransferase TARBP1)
- C1R (complement C1r)
- TPP1 (tripeptidyl peptidase 1)
- TRPM4 (transient receptor potential cation channel subfamily M member 4)
- CAMK2N1 (calcium/calmodulin dependent protein kinase II inhibitor 1)
- TXNIP (thioredoxin interacting protein)
- LOC100272216
- SECISBP2L (SECIS binding protein 2 like)
- MMP9 (matrix metallopeptidase 9)
- EMP1 (epithelial membrane protein 1)
- ALDH1A3 (aldehyde dehydrogenase 1 family member A3)
- XIST (X inactive specific transcript)
- EGFR (epidermal growth factor receptor)
- ANKRD36B (ankyrin repeat domain 36B)
- 1060P11.3

Decreased expression (48):
- ATAD2 (ATPase family AAA domain containing 2)
- BIRC5 (baculoviral IAP repeat containing 5)
- BST2 (bone marrow stromal cell antigen 2)
- CA2 (carbonic anhydrase 2)
- CCNA2 (cyclin A2)
- CCND1 (cyclin D1)
- CDC20 (cell division cycle 20)
- CDC25A (cell division cycle 25A)
- CDK1 (cyclin dependent kinase 1)
- CDKN3 (cyclin dependent kinase inhibitor 3)
- CENPU (centromere protein U)
- CPE (carboxypeptidase E)
- DLK1 (delta like non-canonical Notch ligand 1)
- EBP (EBP cholestenol delta-isomerase)
- EDNRB (endothelin receptor type B)
- EZH2 (enhancer of zeste 2 polycomb repressive complex 2 subunit)
- FABP4 (fatty acid binding protein 4)
- FCER1A (Fc epsilon receptor Ia)
- FGF13 (fibroblast growth factor 13)
- FGFR2 (fibroblast growth factor receptor 2)
- FOXM1 (forkhead box M1)
- GAL (galanin and GMAP prepropeptide)
- GCH1 (GTP cyclohydrolase 1)
- GTSE1 (G2 and S-phase expressed 1)
- H4C3 (H4 clustered histone 3)
- HBB (hemoglobin subunit beta)
- HLA-DQB1 (major histocompatibility complex, class II, DQ beta 1)
- HOPX (HOP homeobox)
- ID1 (inhibitor of DNA binding 1)
- JPT1 (Jupiter microtubule associated homolog 1)
- KIF20A (kinesin family member 20A)
- LAGE3 (L antigen family member 3)
- LARP1 (La ribonucleoprotein 1, translational regulator)
- MELK (maternal embryonic leucine zipper kinase)
- MSMO1 (methylsterol monooxygenase 1)
- MYBL2 (MYB proto-oncogene like 2)
- PBK (PDZ binding kinase)
- PHLDA2 (pleckstrin homology like domain family A member 2)
- PLK1 (polo like kinase 1)
- PNP (purine nucleoside phosphorylase)
- PSME2 (proteasome activator subunit 2)
- SHB (SH2 domain containing adaptor protein B)
- SPRR1A (small proline rich protein 1A)
- STMN1 (stathmin 1)
- TUBA4A (tubulin alpha 4a)
- TUBB2A (tubulin beta 2A class IIa)
- UPP1 (uridine phosphorylase 1)
- VCAN (versican)

Set: BRD-K85606544_neratinib_SKBR3_24_h_0.04_um
